Organism: Homo sapiens
Source: BioGRID ORCS
Library: Avana (CRISPRn, knockout, Cas9)
Format: Pool, negative selection
Genes scored: 17670
Analysis: CERES
Hit criterion: Score.2 (FDR) < 0.05
Study: Meyers RM (2017), PMID 29083409

Hits (2211):
RAN, EEF2, POLR2L, PSMB6, BUB3, SARS1, PSMB3, SNRPD1, RPL37, PSMD14, PSMA3, SNRPB, PAFAH1B1, NEDD1, SNRPF, CDC123, RPL12, UTP4, EIF2S1, WDR43, DDB1, KIF11, YRDC, PSMA6, YARS1,
DPAGT1, AIRIM, SNRNP200, DBR1, SMU1, PHF5A, PDRG1, POLR1C, CCT3, WDR82, HAUS1, RPS13, POLD3, EXOSC8, GINS2, POLR3A, POLR2J, ESPL1, LUC7L3, SBDS, UTP15, CDC45, SF3A1, PSMB5, NCAPG,
FARSB, COPB1, ETF1, TRMT112, PRPF19, ATP6V1B2, PSMD7, PRPF8, PSMD6, SRSF2, KPNB1, RPL23, CDK1, BRF2, WEE1, RFC3, LSM2, RPL14, INTS11, SDE2, CDK7, DYNLRB1, RPL9, SNAPC5, PSMA1,
ATP6V1F, RPL4, ANKLE2, RPS20, VPS25, DONSON, RPAIN, RACK1, BUD31, ATP6V0C, COPS6, DNAJC17, POLR2A, CRCP, MAK16, BUB1B, FAU, DHX37, CNOT3, TBC1D3C, POLR2I, PFDN2, SF3A2, RPS3, PCNA,
RPS6, SRSF7, POP5, RPL11, PELP1, MED30, ANAPC11, AARS1, NUDT21, TSR1, POLR3K, SNRNP25, CHMP6, POLR2E, TAF1C, SNU13, SNAPC1, CPSF4, CENPW, TARS1, RNGTT, CLTC, RCC1, KARS1, SNRPD2,
BRIX1, HSPA9, MMS22L, YJU2, GTF3A, SAE1, CDC27, RPS9, CDCA8, DDX49, SCAP, RPS11, TXNL4A, POLR3H, RUVBL1, WDR18, RPS15A, ATP6V1A, RFC2, ALG11, GUK1, POLR1A, SMC2, LRR1, CHAF1B,
SF3B5, PSMB4, OSGEP, MED11, VCP, TRRAP, COPG1, ALDOA, RUVBL2, CLNS1A, PSMA5, GTF2A2, EIF3A, RPL27, RPP21, SNRPE, LTO1, HYOU1, CCT4, DNAJC9, PSMA2, SRBD1, RNPC3, SPC24, RPLP2,
PDCD2, NIP7, POLE, DTL, TANGO6, WDR75, SYS1, CIAO3, ATP1A1, SOD1, NUP93, MTBP, NARS1, XPO1, PPP2R1A, TOP2A, SF3B4, CHEK1, RACGAP1, NELFB, RPL18, INTS5, ZPR1, SNRPA1, PSMA7,
POLR2C, PUF60, RPLP0, CDC7, PPWD1, PMPCB, ATP6V1G1, MED8, XRCC6, RPL19, CDC20, MARS1, ZNHIT2, USP36, BCL2L1, TCP1, SPOUT1, RPAP1, ORC6, RBM22, MCM2, TIMM10, EIF1AD, RPS25, BYSL,
RPA1, TAF6, UBTF, COPA, DUT, BUD23, AFG2B, RBM8A, WBP11, GPN2, HNRNPK, CUL1, KDM2A, SRP14, PRC1, EIF3CL, SF1, CDC5L, ZMAT2, LYRM4, NOL10, HNF1B, CCNA2, RPS17, RPS29,
MVK, POLR3B, RPL3, MCM7, XAB2, RRM1, RPA2, BIRC5, UFM1, NOP58, PCF11, GGPS1, DDX54, TRAPPC1, MIS18A, TXN, RPS18, DHX33, PSMD4, SEPHS2, MED1, HINFP, INTS9, INTS4, CPSF1,
CKAP5, SOD2, RBM25, POLR2B, FNTB, TRAPPC3, NEDD8, SFPQ, FEN1, CTCF, RPL7A, DDX56, CSNK2B, PRELID1, POLE2, ATP2A2, NPLOC4, SRSF3, PRPF31, ARL2, CHMP2A, THOC7, TIMELESS, MRTO4, NACA,
NFS1, SUPT6H, TBC1D3H, PSMA4, CHD4, ECD, SON, SSU72, SNAP23, TRNT1, HEATR1, NCBP2, ELP5, SF3B1, SLU7, RPL17, CDC16, GEMIN5, CDC23, CLP1, EIF5, SMG6, SKP2, AURKB, ERH,
ELOB, PRPF38B, ATP6V0B, DHDDS, IMP3, METTL16, NUS1, COPS3, PLK1, NOP9, UBE2M, PSMB2, RPL18A, RABGGTA, AK6, SBNO1, USP5, TINF2, SF3B3, INTS3, TTC27, RBM39, ELP6, HAUS5, WARS1,
KIF23, PHB1, RPL7, COPS5, NOP56, FBXO5, PRPF6, SF3A3, MTOR, RAD9A, LONP1, ROMO1, PDCD11, EIF4A3, VHL, LETM1, SEC13, NSF, TOMM22, COG3, NUP205, TUBGCP2, CDT1, NUP85, RSL24D1,
RPS8, MTREX, PRPF38A, RPS16, KANSL3, EIF3B, ACTL6A, TUT1, WDR74, RPS14, DHX15, GTPBP4, RABGGTB, GINS1, GTF2B, CENPN, CARS1, NOP2, HSPE1, PSMD3, URB1, TRAPPC4, XRN2, THAP1, PWP2,
GSPT1, BMS1, RRP12, CDC42, HARS1, RSL1D1, PSMG4, RAE1, SSRP1, POP7, PCID2, MCM5, KIF18A, TRIAP1, GPN3, NMD3, PMPCA, NOL6, PAK1IP1, ARCN1, CIAO1, MYC, KRR1, IARS1, SNRNP27,
UFD1, ARIH1, WDR5, SNAPC2, KIDINS220, GRPEL1, ELP3, CIAO2B, CDK9, SNRNP70, RPS24, DYNC1I2, RPS19, PTPN23, COPB2, PPP1R8, IMP4, SNRPC, EIF2B3, CWC22, PRELID3B, SNRPG, FBL, ECT2, RBBP5,
TTI2, RPL10A, RPS12, DTYMK, DHX8, CNIH4, NOP10, CFAP298, RPL35, CSE1L, SF3B2, ALG2, UTP20, IK, POLR2D, RFT1, DDX10, SAP18, PSMC3, FOXD4, ELL, ELP1, NUP133, DDX55, INTS1,
ATL2, TICRR, RPS27A, NOC3L, NCAPG2, UTP3, DYNC1H1, TUBGCP3, RPL32, RIC1, TTC1, CHAF1A, PRIM1, YARS2, INCENP, MFAP1, SART3, UBL5, TUBGCP5, CDK2, EIF2B2, LSM8, NCAPD3, HSPD1, RPS28,
RPL24, RPS3A, HAUS4, NAA50, UBA2, FIP1L1, PAX8, CIAPIN1, AURKA, QARS1, GBF1, DCTN6, PFDN6, TUBB, PIK3C3, DDX42, PRMT1, EIF3D, RPL8, CACTIN, EIF3I, RPL27A, POLR1H, NUTF2, CAPZB,
ANAPC4, DNM2, MDM2, HMGCS1, GTF2E1, MMS19, TBCB, AFG2A, PSMG1, DDX41, RBM28, EIF3G, MDN1, IPO9, EPRS1, CHMP3, PRPF4, NVL, ACTR2, POLR2G, SHQ1, RFC5, NOL9, PHB2, GINS3,
PPP1R10, MED26, ACTR8, EXOSC10, SUPT5H, ELAC2, ABCE1, TSEN2, CPSF3, CRKL, NRF1, NCBP1, UPF2, TTI1, ZBTB11, HNRNPC, TUBG1, EFTUD2, SMC4, POLR2H, RPP40, PLK4, MIS18BP1, SYMPK, PRMT5,
NAE1, TPR, PSMD13, COPE, DCTN5, RRM2, PCBP2, PGS1, ACTB, EXOSC6, RPL13, RBM19, GPN1, SNAPC3, FCF1, TMEM258, MRPL21, MED17, RBM14, TUBGCP4, CCT2, NDOR1, RPN1, LSM7, SNW1,
MCM6, NOP14, MAT2A, POLR1F, PPA1, PSMD12, PAM16, EEF1A1, DAD1, RBBP6, WDR3, CEP43, CINP, WDR55, VMA22, SEC61A1, RPL31, DMAP1, SRSF11, TAF5, SASS6, GPS1, POLD1, RRN3, TAMM41,
XPR1, IARS2, POLR1E, DNM1L, PSMD1, SAP30BP, NOP16, UBE2I, NOC4L, NFYC, ST20-MTHFS, EIF6, RTCB, SART1, CENPK, RBMXL1, SNF8, CHMP5, PMF1, PSMC2, SMC3, CSTF1, EXOSC4, COPZ1, ILF2,
MED4, YKT6, RIOK2, USP7, FERMT2, EFL1, SS18L2, RPP30, ALG1, EIF4E, KLF5, RPA3, CENATAC, CRNKL1, CPSF2, KIN, TPX2, TERF2, CDIPT, TONSL, ISY1, HSPA5, MYBBP1A, RPL36, COPS8,
RBM17, SENP6, POLR2F, VMP1, PKM, U2AF1, SGO1, TNPO3, RPLP1, RPL5, STRIP1, PSMC6, CCNB1, CHERP, TRAIP, NUP155, EEF1G, RAD21, SCFD1, NUDC, EIF3E, CDCA5, TOMM40, SYF2, ALG14,
ZNF830, EIF2B1, RPP14, SETD1A, NRDE2, BUD13, UBA5, ARMC7, MNAT1, METTL14, ZMAT5, UPF1, COPS4, NBAS, NDC80, WDR77, SKA3, CHORDC1, VARS1, NOB1, XPO5, NELFA, DPH3, SMG5, VPS28,
TIMM44, NLE1, TRAPPC11, SMG1, SRP72, ATP6V1E1, EWSR1, SLC7A6OS, RMP64, ANAPC2, URM1, PSMD11, SRP54, PPAN, PSMC5, POLR2K, SNRNP35, TOP3A, GARS1, ARPC4, RPS23, STAMBP, GRWD1, LSG1, GAPDH,
URI1, MCM3AP, PSMG3, TOPBP1, VPS51, NUF2, PPP2R3C, CTDP1, TAF7, USPL1, RANGAP1, SMN2, VPS13D, MCM3, PPP4C, CTNNBL1, HIRA, HGS, TIPIN, THOC5, INTS7, EXOC3, NIFK, RPN2, SACM1L,
GOSR2, SEPSECS, AQR, RIOK1, NCAPH2, CTU2, ZBTB35, GLE1, EXOSC5, ABCF1, NAT10, TMA16, SPDL1, RTTN, ANKRD49, WDR70, NUP160, SMNDC1, TFIP11, EBNA1BP2, KTI12, GMNN, SKIC8, NUP88, SUPV3L1,
EIF2B4, TOP1, NUP98, RRS1, DARS1, TSG101, U2SURP, FAF2, EIF5A, PLRG1, KRI1, CDC6, INTS6, POLR3F, GTF2E2, MTPAP, HNRNPU, TARDBP, VPS18, GEMIN6, RAC1, PPP2CA, VPS41, CCT5, TRAPPC8,
MED6, HYPK, TBCC, YPEL5, NCAPD2, PCBP1, DIDO1, ISCU, DDX23, PPP1R15B, DDX51, GET1, IPO11, MOCS3, ELP2, EMC3, CCNH, NXF1, MPHOSPH10, EP400, PES1, ACTR6, PPP6C, MVD, PABPN1,
ICE1, VPS33A, PFDN1, U2AF2, AHCTF1, CCDC86, TBCD, NUP62, NPAT, NHP2, TEX10, ATP5F1D, ILF3, RBM33, POLR3D, SUPT16H, SEC16A, DDX24, CDH1, GMPPB, RPL23A, NDUFAB1, LSM3, MARS2, RPL34,
RAD51, NMT1, POLR1B, MRPL53, SNRPD3, TBL3, TCOF1, NCAPH, RPL6, MASTL, WDR12, THOC1, ATP5F1B, CSTF3, RPL26, UBAP1, PRPF40A, PYROXD1, EXOSC2, GINS4, ZNF207, ESS2, DNAAF10, EXOSC7, PSMD2,
POLA2, GTF2A1, RRP7A, PSMC1, RPL15, CHCHD4, RBBP8, DNAJC11, GNL2, SPC25, RMI1, MCM4, GEMIN4, MAU2, DDOST, ANAPC5, DOHH, HDAC3, MRPL49, NHLRC2, UROD, NAA15, ANAPC15, METTL3, ACTR1A,
EIF3M, BRD4, SPCS3, CMPK1, HSPE1-MOB4, TSPYL5, SRP68, SIN3A, NOL7, TBCA, STX5, GTF2H4, CENPT, GRB2, SRRM1, NOM1, TRPM7, UBR4, RPTOR, RNMT, DDX47, TTF2, PPIL4, CDAN1, NSMCE3,
DSN1, PAF1, MED18, OR4F4, BAP1, UBE2N, IPO13, PWP1, CUL2, OIP5, GNL3, MRPL10, BOP1, RPL37A, JAZF1, TP53RK, PSMB7, EXOC4, DOLK, NUMA1, SRFBP1, NRBP1, PRPF3, CDC37, ZNF559,
PAXBP1, ATP5ME, GTF3C4, RCL1, GTF2H1, H2BC11, TMX2, NAPA, SMARCB1, DDX11, IPO7, GTF3C6, SLC39A7, NAA20, POLR3E, NKAPD1, ZNF574, RPAP2, VIRMA, CTNNA1, SNUPN, RBM42, DCTN3, CYC1, TRAPPC5,
KAT8, EIF3F, WDR7, STX18, INTS14, PHAX, C19orf53, TPI1, NUBP1, HMGCR, MRPL57, CWF19L2, H3C15, THG1L, MRPS21, VMA12, ATRIP, RPL38, DDX27, USP8, TLN1, CDK11A, SPRTN, ZW10, PKMYT1,
TAF1D, BORA, UBE2L3, LTV1, SRCAP, ESF1, RPS2, STIL, BRF1, RPS15, MRPL12, MRPL4, ICE2, URB2, CYCS, PI4KA, ANKRD20A2P, ATP5MF, BCLAF1, DICER1, ATP5F1C, EIF2B5, TMED7, TAF8, BRCA2,
PSMG2, SEC61G, TACC3, COPS2, KRABD5, TMED2, DCTN2, TAF1B, SNAPC4, MRPL43, NSA2, GET3, KANSL2, VPS37A, GTF3C1, SEM1, TIMM13, UQCRH, LSM6, MED22, FGF10, AHCYL1, RPF2, BANF1, MAD2L1,
ENO1, SNIP1, SEH1L, FAM86B1, TARS2, RRP1, SLC25A3, CEP131, GTF2F2, HAUS3, RPP25L, AFG3L2, ARGLU1, PPARGC1B, BANP, SRSF1, TUBA1C, MFN2, RPP38, UBE2G2, LAMTOR2, CHCHD1, PFN1, NDUFS5, CAMLG,
PSTK, YEATS4, CPSF6, EXOSC1, RBBP4, INTS12, RPL17-C18orf32, PXN, RPS5, COG4, MAGOH, DERL2, PEX26, CENPA, VRK1, NUBP2, CCDC174, SFSWAP, AAMP, CAP1, MLST8, MED19, ZNG1B, TBC1D3B, GTF3C2,
MAD2L2, TTC4, YY1, GNB1L, TOE1, INTS10, MIS12, PLA2G10, DHPS, RBM48, GAK, HNRNPM, CDC40, ANLN, POLR3C, DDX5, XRCC5, NOP53, RAD17, UFL1, MRPL15, AP2S1, EEF2KMT, PEX1, GOLGA6A,
FAM25G, BRCA1, UTP18, TTK, MED20, LARS1, THOC3, PTPA, LCMT1, TIMM9, ATP5F1E, LAMTOR4, EIF4G2, NOL8, NSMCE1, DIS3, OSBP, MRPS11, SSBP1, BET1, NAA25, RNF20, ATF4, ADSL, WDHD1,
ZC3H8, SDHD, BUB1, CCT6A, DDX59, TAF3, ANAPC1, RRP15, MRPL39, SCD, MRPL35, MRPL16, PSMB1, UBA3, MYBL2, FARSA, MEPCE, SMARCA4, PTBP1, UBA52, EXOSC9, CEBPZ, METAP2, KCMF1, RAB6A,
TPT1, ADNP, ORC5, RPSA, TRIP13, RBM18, EMC1, GMPS, SKP1, INTS15, RPAP3, SLC35B1, CHMP7, PREB, PEX6, MRPS23, TELO2, ERCC2, DENR, ADAT2, RPS7, SMARCE1, DNAJC8, ZBTB17, TRMT5,
RPF1, DNAJA3, USP37, CDC73, MBTPS1, PTCD3, CCNK, CENPC, EGLN1, INO80, MRPL41, GJA3, RARS1, EXOC1, NOL12, MCMBP, DROSHA, ATR, UNC50, ACO2, ZFC3H1, XRCC3, NUP214, SRP9, MRPL27,
PELO, PNPT1, ARFRP1, ZNHIT3, PPIE, PARD6B, MED9, CRLS1, LRPPRC, PMVK, TOMM20, MYADM, INTS2, SRPRA, EPN3, MED7, ARF4, EEFSEC, NFYB, POLD2, HMGN2, IDH3A, COG2, RARS2, WDR25,
SSB, SDAD1, CMTR1, TEDC1, ZC3H18, MRPS14, HAMP, MRPL18, DCTN4, RGP1, C19orf25, HSCB, SRRT, GTF3C5, PPP1R7, ZNF492, MAEA, POP1, NELFCD, PAXIP1, CCNE1, RNPS1, TAF10, NUP153, SOCS3,
TAF2, VEZT, INTS13, PIK3CA, TMED8, WDR46, GLMN, CHTOP, EFR3A, SRP19, TUBA1B, FARS2, CEP192, EIF4G1, KNL1, ATP5PB, CTR9, RCC1L, ZCRB1, ILK, RPUSD4, CHMP4B, YJU2B, SUPT4H1, MICOS10,
AKIRIN2, COG7, PSMD8, PPIL2, HAUS6, TBP, UFSP2, RTRAF, TERF1, IWS1, BCAS2, UBE2H, MRPL38, CCT8, NUCB1, STRN, CXXC1, DDX20, RAB18, ODR4, WDR26, RPS27, SRSF6, CFDP1, WWTR1,
GAR1, FAM32A, PPP1R12A, BARD1, ORC1, TEN1, RBX1, DR1, MRPL32, CENPE, NOL11, RAD51D, SPCS2, EXOSC3, MED10, C9orf78, KMT2D, MRPS16, TPRKB, PRORP, MRPL34, INO80B, PPP1R2, SDHC, MRPL33,
LIN54, TUBB4B, DHX16, BDP1, AP2M1, PAGR1, RBAK-RBAKDN, H2AX, RTF2, SAMM50, MRGBP, PDPK1, ALG1L1P, MTG2, SUGP1, UTP23, GTF2H2C, CSNK2A1, FMC1-LUC7L2, VPS35, PCYT1A, PPAN-P2RY11, METAP1, UQCRC2, WAC,
MRPL14, PNO1, DDX46, ISG20L2, NAF1, H2BC13, PRDM10, WDR24, LENG8, MRPS24, MRPS34, NFRKB, MRPS5, PGAM1, TUBB8, OR1J1, PSME1, MRPL45, SRRM2, SETDB1, SURF6, PTAR1, CENPH, NIPBL, ACTR10,
C1QBP, ADAR, COX7C, LSM4, UTP6, EXOC5, PFDN5, HNRNPL, DNTTIP2, UBC, EARS2, EIF1, TGS1, SGF29, GFER, GPX4, SF3B6, NAA35, NUDCD3, NUP107, FIS1, RTF1, WNK1, TTF1, PDAP1,
HECTD1, PDS5A, POTEG, TBCE, CCDC59, MRPS27, VPS29, CFD, HJURP, TMEM184A, COASY, RRP9, OSTC, PDCL, ZNF407, BLTP2, RINT1, GALP, NCKAP1, RNF40, OR4F21, KLC2, ATP6V1H, DDX18, EIF3H,
ZCCHC9, RCOR1, RANBP2, CRIPTO, CEP85, TFB2M, PPP1R11, GTF2H3, CAND1, KRTAP4-2, CCDC12, UQCC1, MRPL36, ZNF335, DCTN1, RGPD6, NGDN, STAT5A, RICTOR, ATP5MG, PTPN11, WDR33, ADAT3, TIMM29, DPY30,
MRPS7, PYM1, AQP7, LAMTOR3, ZFP90, EIF5B, CTNND1, NUP43, EIF2S2, KLHL11, CDC26, MED28, TIMM23, CCAR1, INTS8, DHX9, UTP25, EMC7, TICAM2, KAT5, CPAP, INS, GPHRA, TRAPPC2L, H2AC12,
ARPC3, SRPRB, ARPC2, NAPG, FLII, OR2T3, TSEN34, TFRC, NDUFB6, ZNF382, SRF, KRTAP5-7, EIF4A1, AGAP6, RFC1, ELP4, SAP130, CWC27, RPS19BP1, NBPF3, TMED10, MRPL13, MRPL28, CHTF8, TXNL4B,
ZFR, MRPL2, MRPL46, DDA1, MRE11, NDUFA11, C1D, HNRNPH1, COX5A, CNOT1, YAE1, ALYREF, VARS2, TAF12, ZNG1C, COG1, TUBGCP6, UTP11, CIP2A, OGDH, PTPMT1, CSNK1A1, LARS2, GCN1, SREBF1,
LINC03124, SEC63, METTL1, EIF3J, NOPCHAP1, UQCRFS1, ARID3A, ERCC3, ZNF254, LSM10, NUCLEOLIN, EXOC2, GTF2F1, DCLRE1B, COX5B, PPM1E, CEP152, RNF168, NUP54, MRPL20, PARD3, MTERF3, GRSF1, VPS45, LAMTOR1,
MRM3, GFM1, TMSB10, TFAM, SYVN1, KANSL1, LRRC37A3, PTCD1, CNOT9, ELOF1, MRPL1, OTOP1, GSDMA, H2BC14, NOC2L, H2AC20, TGIF1, SUGT1, ETFB, MRPS22, CD2BP2, PPY, CEP350, MRPL44, PALB2,
GOLGA6L10, ZNF676, LCE1C, CCT7, LSM12, BRD2, DPH6, COG5, ST20, IFITM3, LSM11, REV3L, H2BC6, WTAP, RAD51C, MRPS6, RNF14, MECOM, NPIPA1, BNIP1, CHMP1A, ATP6V1D, POT1, ATP5F1A, GSTT2B,
RBSN, NBEAL1, ADRM1, VPS72, CHGA, LIN9, UBE3D, MRPL40, RNF4, PPIA, PRKRIP1, TRMT6, ZFP69B, NDUFB3, ZNF442, MRPS12, ARID1B, FRG2, ANAPC10, AHCY, TSFM, H2AC4, DDX19B, SETD2, MARCHF5,
GGTLC2, MRPL9, EGLN2, RPL36AL, VPS52, GTF2H2, GRHL2, MED21, ING3, MOG, XRN1, CNN2, RPL7L1, MRPL55, DAP3, DIMT1, NAGLU, ZSCAN20, MRPL23, DDX6, ALG8, TIPRL, SAMD4B, MRPS26, MRPS30,
RNF8, SMC5, HARS2, H2BC4, RPUSD3, SDHAF2, WDR1, PNKP, TNNT2, STT3B, RREB1, DHX38, ORC3, POGZ, OR7D4, PNISR, COA7, STARD7, ZNF236, DBF4, UCHL5, MRPS18B, MYH9, ISCA2, SARS2,
E4F1, PEX5, PIK3R4, SEC61B, RPL41, POU5F1B, LOC7795, PSMC4, EXOC8, ZNF468, EXOC7, MRPS18C, COQ4, SNRNP48, RPL30, TPP2, UQCC2, SMG7, ASH2L, MBTD1, ACSL3, ZNF763, FNTA, TSEN54, OR7A17,
TIMCC, FITM2, BRK1, CBLL1, ANKRD17, WDR83OS, ZNF14, EMC4, KRT10, CLSPN, OR2M3, SMC6, USH1G, DDX19A, NDE1, DHX36, MRPS25, THAP12, H3C13, FOXM1, TMEM82, SYT1, MRPS18A, MRPL19, DDX1,
MRPL54, SUMO2, BTF3L4, NSMCE2, RPL28, MRPS35, ACD, RHEB, GTF2I, DUSP11, NUP35, CSH2, DNLZ, ACIN1, HAUS8, SLC25A26, PTK2, RUMY2, ABHD11, COG6, ACACA, CLCC1, PRPF18, SARNP, HAPSTR1,
CFLAR, NDUFB7, ATXN7L3, PPA2, PRRC2A, TRUB2, DPM2, MRPS10, ASB4, ATP5PO, RANBP3, DLG1, MRPS31, NPEPPS, MRPL37, LEMD2, MYO1H, PRP4K, UBE2Q1, NR2C2AP, YEATS2, TUBE1, ARRB1, NDUFS1, DPM1,
WSCD2, TMEM41B, AFDN, RAD52, DRAP1, CCDC144NL, PPME1, USF2, ZNHIT6, PNN, ELMO2, ARHGEF7, MKNK1, DPY19L2, GABPA, USP39, NUFIP1, ABCG1, KIF14, SUDS3, ARGFX, TGFB1I1, SLC39A5, VPS36, LSM5,
KIF18B, SNRNP40, DMKN, PC, SET, RFC4, NOLC1, RTEL1, AATF, OR1E2, MED31, OR7A10, ZNF253, PDCD6, RSRC2, COL11A2, ZNF317, VPS16, MED29, WAPL, UNC45A, OR1D2, PPRC1, TMEM165, CCDC9,
OR2A1, FTSJ3, ARMC6, IMPDH2, HUS1, PPP4R2, NDUFB9, SINHCAF, ZC3H13, SIGLEC14, POLRMT, NUP58, QRICH1, LURAP1L, OR10Z1, UBIAD1, TIMM22, SPATA31A6, TAF4, SDHB, USE1, OR5K2, MZT1, NDUFA6, CHLSN,
NDUFB10, CMKLR1, MED25, MRPL17, GTPBP10, MCRS1, COX6C, PTMA, IDI2, BTF3, THOC6, LENG1, IYD, COX10, NOS1AP, HTT, COP1, TRMT10C, DPH1, H2AC13, TEDC2, UQCRC1, PEX19, TSC22D2, ANKRD11,
CYP2A13, MDC1, CKS1B, ZWINT, GEMIN7, TSLIG3B, MAPKAP1, ITGB7, DDX52, BICDL2, PEX13, NDUFA8, GOLGA8K, AASDHPPT, MEAF6, CREBBP, RPS21, EIF4B, TAF1A, MINDY2, CDCA3, SETD1B, TUBB3, NDUFB2, FDXR,
TUBD1, ACOX1, DLGAP5, ADAM11, MAD2L1BP, RRP36, SPDYE1, BRD8, RHPN2, TRPV3, XYLT2, MRPL22, DDX28, BTAF1, CIT, SPDYE2, WBP1L, GRAMD1A, RAD1, H3-3B, HEMK2, BCCIP, NDUFS2, KCNC3, PSME3,
QRSL1, SDC1, SCAF4, MTERF4, MSL1, KIFC2, RPE, SLC25A10, RPL29, CENPS, CEACAM6, NDUFS8, SEPHS1, METTL23, SKA1, ACLY, PIAS1, UFC1, DDX21, NSL1, CTU1, DET1, HSP90B1, BOD1L1, CNOT2,
RAB7A, LSP1, KIF2C, ARPC4-TTLL3, EEF1B2, LIN52, DSCR4, TWNK, 729574, PABIR1, LRRC37B, NFKBIE, IFT70A, VPS39, MAX, ACTG1, NASP, PSD4, PFDN4, TADA3, ABT1, BHMT2, NME6, ARF1, CORO7-PAM16,
UQCRQ, BCAR1, TNFAIP2, DERL1, COX15, MRPS2, CCDC43, COX11, ESRRA, MST1, PABPN1L, UBXN4, FDPS, PMM2, UVRAG, PPP1CB, PAK2, TUBA3D, RRAGC, COX17, CEP295, OGFR, TSC2, HSD17B12, NDUFC2,
VPS37C, REXO2, ANAPC13, NELFE, IGSF5, H2AC7, TADA2A, RPS10, DEK, GYS1, NDUFB4, WASL, TRMT61A, FNBP4, NDUFA2, DDN, DGCR8, MRM2, PGD, CLPX, CENPP, AURKAIP1, PLEKHG3, RFFL, ITGA3,
ATP5PF, DRG1, ZNHIT1, XPOT, PRODH, SDHA, VPS26A, CPNE7, H2AC8, HOXD13, CFL1, HSPA14, PDCD7, EED, ARID2, MRPL48, PIGW, CDC42SE1, ATP6V0D1, BTBD9, UAP1, FXN, NDUFA5, PARS2, MTRNR2L8,
DPM3, NFYA, WDR36, PPIL1, OR2T5, NDUFAF8, HSD17B4, USP10, COQ2, UGP2, NSUN4, RIC8A, ORC4, CRAMP1, TRIT1, NPB, HNRNPR, NDUFB8, WDR48, TMEM170B, NUDT4, ZNF217, SEC62, ACTR3, CUL3,
C1QTNF4, MSRB1, EIF3L, GABPB1, MYLIP, YME1L1, SPTSSA, SUCLG1, MRPL51, POLG2, AARS2, MEX3A, CTPS1, CPOX, KRT17, ZRANB2, CDYL, CHCHD2, NARS2, NDUFAF1, MIOS, LCN10, SERF2, DHX30, EP300,
LPA, SGPP1, ENY2, MRPL47, NPIPA5, NAA40, VDAC1, NFATC2IP, TRIP12, ACHE, OR4N2, TNS3, NOTCH2NLA, NPM1, TGFBRAP1, SLC30A9, VPS54, DDRGK1, ASF1B, ATXN10, NPHS1, CBX1, COX18, ARF6, SDHAF1,
MRPL3, LEO1, PISD, UBE2Z, DNAJA1, MRPL50, EPC2, H2AC18, UPF3A, SMARCA5, GTF3C3, SPAG5, BECN1, TIPARP, FASTKD5, CADM4, THAP11, PPP1CA, AAAS, XRCC2, CTAGE9, TOR2A, MANF, H1-4, H2BC3,
JMJD6, STT3A, EPOP, EMC6, MLX, YTHDC1, GOLGA8R, ZNF273, UBAP2L, FUBP1, DPH5

Screen: Cell-essential genes in OVISE
To identify gene hits at an FDR < 0.05, ORCS estimated FDRs for the CERES Avana dataset using customized gold-standard positive and negative sets of genes. The custom positive set included genes essential in at least 90% of cell lines in both the CERES Avana dataset (PMID:29083409) and the 10 lines included in Bertomeu et al. (PMID:29038160). The custom negative set included genes essential in zero cell lines from one of the two datasets and in <=10% of the other dataset.
Cells: OVISE (Ovary Adenocarcinoma Cell Line)
Setup: Timecourse, 21 Days
Phenotype: cell proliferation
